Organism: Homo sapiens
Source: Enrichr library LINCS L1000 Chem Pert
Set type: genes differentially expressed after treatment with a drug or compound
Resource: https://clue.io/

Up-regulated or higher (224):
ABHD4, ABI2, ACAN, ACAP1, ACLY, ACP1, ACP2, ACTG1, ACTN2, ADAMTS5, ADCYAP1, ADH5, AKR1B1, AKR1C2, ALDH7A1, ALOX15, ANP32A, ANXA2P1, ANXA2P2, AOX1, AP2S1, APEH, APOB, APOE, APOL3,
APOL5, ARHGEF3, ASRGL1, ATP11B, ATP13A1, ATXN10, BAP1, BARX1, BATF, BCL2L14, BRD3OS, BTF3P11, C11ORF48, C2CD5, C5, CACNA1D, CACNA2D3, CACNG4, CACYBP, CAP1, CAPG, CAPN10, CASP1, CASP6, CAT,
CAV2, CBLL1, CCDC144A, CCL25, CCR9, CD99, CDH3, CDHR1, CDKL1, CDKN3, CEBPD, CELSR3, CEP76, CFH, CFHR4, CFLAR, CGGBP1, CHEK1, CHRNA9, CHST5, CLPX, CNPY2, CNTN1, COL1A1, COL4A3,
COLGALT2, COQ8B, CORIN, CORT, COTL1, CPA4, CPD, CPED1, CRBN, CREB1, CRISP1, CRTAC1, CRTAP, CSDE1, CTBP2, CXCL10, CXCL11, CYP2J2, CZIB, DAG1, DCAF10, DCAF11, DCN, DDX31, DIO3,
DNAH9, DNMT3L, DPM2, DSE, DSG2, EDEM3, EFNB1, EI24, EIF1AX, EIF3J, EMC7, ENDOU, ENTPD1, EP400, EPN2, EPOR, EPPK1, ERAP1, ERGIC3, ERLIN1, ESR1, ESR2, ETV5, EZH1, FAAP100,
FAM3A, FBXL12, FBXW11, FCN3, FDFT1, FGA, FLNA, FLT1, FOXE1, FOXF1, FOXO4, FRS3, FSCN1, GABRB3, GAR1, GCFC2, GDI2, GOSR1, GPR22, GPRASP1, GRM7, GRWD1, GSTT1, GTSE1, GYG1,
HAX1, HBB, HBEGF, HCRTR2, HDAC1, HEMK1, HIGD1B, HLA-C, HLF, HNF4G, HSD17B11, HSPG2, IGF1R, INVS, ITGB5, JPT2, JUN, KIF15, KLHDC2, KLK13, LIMCH1, LINC03124, MAIP1, MARS1, MPC2,
MPIG6B, MVB12B, NAXD, NFE2L1, NOTCH1, NPC1, PAX4, PCDH7, PCLAF, PDGFRL, PDLIM1, PHKB, PKP3, PLCE1, PLS1, PMM2, PODXL, POLD4, POLE2, PPARG, PRKAG2, PROS1, PTK2B, RFX1, RNF34,
RPA2, RPL31, RRP8, SDHAF3, SPACA9, SPPL2B, SQLE, SSBP2, STIMATE, STX1A, TKFC, TMEM39B, TNFRSF11B, TPM1, TRIM13, TRIM2, UNC93B1, UTP25, VAV3, VEGFA, VWA7, YJU2, ZC3H7B, ZNF821

Down-regulated or lower (237):
CES3, ATP6V1D, CASP7, ANKRD36BP2, GTF2A1, FCAR, FUBP1, PTK2, BBS7, FXYD3, CD6, ARL1, PTPRC, FGFR3, CYP1A1, ACTA1, FGF18, ALAD, DPYS, ELOVL5, AMBRA1, ARHGDIB, ALDH6A1, DBN1, GUCA2B,
RAB27A, AURKA, ASNS, AP4S1, ARHGAP26, CCL18, ANKHD1, GARNL3, GK, ABHD2, DNAJC1, ALOX12, HNRNPC, PTPN21, POLG2, RB1, CACFD1, TGFBR2, ADAMTS7, FLJ11292, OXCT1, BCL6, BDH1, ACTB, PPP1R13B,
H2BC5, PLCB3, IKBKE, COX5B, CDC14A, AMD1, DYNC1H1, HAMP, CLDN9, TIMM17B, CIAO3, CACNG1, KIFBP, HSPA1A, PIP4K2B, PCM1, ANKLE2, ADAM12, AGGF1, ANXA3, C7, CALR, ASB8, GAS7, ITGB5,
ADAM5, PECR, MYDGF, NR1H2, CD164, ACRV1, AHCYL2, ANKRD2, MYO1F, CHML, EPHA4, COA1, GNB3, ASTN1, PPP1R7, CYP2C9, COX6A1, ATP8B4, GNAS, CCNC, PAFAH1B3, PSME2, H2AC4, JMJD6, EIF4G1,
GMPR2, CD47, CACNA1I, AKAP8L, ASGR1, RECK, EGFR, ARMC8, ELAVL4, EXOSC2, C14orf93, CNTLN, ADGRE3, GFI1B, ANKRD12, HROB, KIF14, CHERP, MTCL1, ATP5PB, FGFR2, CETP, RALA, DLX4, EPRS1,
CDH2, COL5A1, CD86, DEGS1, CACNG2, CCL22, CLEC5A, CALU, GRN, SATB1, BCAR3, CDKL5, ALOX5, PSMG1, DCAF8, ASB1, CRYAB, MACF1, GUCY1A2, BCKDHB, STAT5B, SACK1E, COL6A1, LHCGR, FUT2,
GABPB1, ADCY2, LSR, DCAKD, GPX7, ELMO1, EML3, TRAM2, ARSB, CENPA, ADGRA2, H2AZ2, APPBP2, CARS2, NUP133, CCNK, FRAT2, GPATCH3, DDOST, NENF, CNIH1, WASF3, ANKRD27, GML, BACH1,
CDC16, MYL9, CRYBB1, ACTR5, CCDC92, ATP2B1, CNOT4, ANO10, GPLD1, PAFAH1B1, IL1R1, DOT1L, ADCY1, ARHGEF10, FOLH1, BAD, CADM4, COL4A6, ADRB2, FERMT2, ARAP3, DUSP3, FXYD7, DNAAF1, CHST3,
ATP5MJ, LRRC41, AMH, DAXX, CENPC, CLDN11, GABRG2, SUGCT, H2AC6, APP, IL1B, CHRNA4, APAF1, TXNL4B, HPGDS, CDHR5, CDC42EP3, ADCK2, ADI1, EPB41L1, CHD9, APOA1, HPCA, GNA11, GRK3,
EED, FBXW4P1, BTN3A1, BBS4, ADAMTS2, COX11, CDH18, ZC2HC1C, RPN1, H2AC8, TFDP1, CHKA

Gene list: CPC006 HT29 24H-cay10594-20.0
